CALM1
Homo sapiens, Harmonizome dataset LINCS L1000 CMAP CRISPR Knockout Consensus Signatures

calmodulin 1 (phosphorylase kinase, delta). This gene encodes a member of the EF-hand calcium-binding protein family. It is one of three genes which encode an identical calcium binding protein which is one of the four subunits of phosphorylase kinase. Two pseudogenes have been identified on chromosome 7 and X. Multiple transcript variants encoding different isoforms have been found for this gene.[provided by RefSeq, Oct 2009] (NCBI Entrez Gene Database, 801)

Link: https://ncbi.nlm.nih.gov/gene/801
Set type: gene perturbation
Association: gene-gene associations by differential expression of gene A following perturbation of gene B
Measurement: gene expression by L1000 assay

Increased expression (249):
BEX1, ABHD4, FABP4, PRR7, GNAS, SERPINA1, G0S2, AGR2, S100A8, APOD, CXCL8, CAPN6, RELB, TUBB2B, TUBB2A, ARID4B, NEAT1, FGF13, SPP1, SERPINB2, DKK1, GABRP, CCL20, ABHD6, CRIP1,
SERPINA3, MYO6, PLOD2, ARPP19, S100P, DNAJB6, SCD5, PITX3, SRC, RRAGD, TFF1, TSPO, CHI3L1, F12, AZGP1, CHI3L2, TFF3, MT1G, CCL19, SFRP1, NRN1, TSC22D2, FGF1, INSL3, KCNK1,
HMOX1, MT1E, NAMPT, MAST2, ADM, RIN2, FMO2, LYN, PNISR, DBN1, NPY, P4HA2, WIF1, ATF3, ADH1B, TNFAIP6, ITM2A, ACKR3, KANK1, IQGAP2, ELF5, SPINK2, CLDN8, LGMN, SAT1,
MMP9, UQCRH, IER5, EMP1, ICAM2, ACADVL, FNDC3B, MT1X, MT1F, MIR22HG, EDF1, GAS7, BCL2A1, HSPB8, AKR1B10, IL1RN, HOPX, COX5A, CD163, SNHG14, DAD1, ZIC1, MT1M, ABHD17A, DNAJA3,
TNFRSF10B, RPS27L, SRPX, YIF1A, TMED9, REV3L, FN1, TSPAN13, CIDEC, DDIT3, MME, FHL1, WSB1, ESF1, SLC38A1, ABCA8, S100A10, HACD1, FADS3, JMJD6, MAOB, CRY1, HLA-A, LMO3, CDO1,
HPGD, SYT11, TAC1, ATP8A1, TNFRSF12A, BATF, BIK, CD36, ADIPOQ, STX12, IL6ST, CLK4, MEN1, EDN3, SLCO4A1, PEG3, PLIN1, CPD, PLBD1, GATA3, ADAMDEC1, PROM1, DDX41, ENPP1, MGP,
CDH3, S100A9, CXCL5, MT1H, LARP6, STK39, ALB, CALCA, NPY1R, GPC3, TG, COL9A2, PLPP1, PAPPA2, RELN, NDUFAF3, TMPRSS11E, PHLDA2, SYNCRIP, EPB41L3, POLR2L, SQSTM1, DSP, SAMD4A, IFRD1,
H1-0, STC2, CEBPB, TTC17, PNKP, CEBPG, CRABP1, PPIC, SH3GL3, KDSR, S100A12, KDELR3, FCGRT, H2BC12, DUSP6, NDUFB1, CHORDC1, CD9, PDZRN3, CD69, IL1B, CLPX, VGLL4, ATP1A2, IKBKE,
DLG1, RAB5IF, CRLF1, FLT3, AGAP1, BCAS4, KLF2, VSIG4, NDUFA3, TNFRSF9, ACAA1, PLA2G4C, ELOB, IST1, UQCR11, MRPL46, XBP1, TASOR2, MRPS16, ELP5, APOB, DTNA, PHYH, P2RY14, FTH1,
GZMB, BLTP2, PDLIM2, CCL8, RAB5A, DYNLL1, NOP16, RSRP1, TMEM147, TOX3, MT2A, MYBPC1, GALNT12, LPIN1, CEACAM1, COCH, MFGE8, CHIC2, REG3A, NINJ1, PLPP2, FGL1, ZNF292, PMAIP1

Decreased expression (250):
JCHAIN AQP3 FGFR3 TXNDC9 CEBPA CA2 NUSAP1 PAK1 DEFB1 SLPI ARNT2 PBK TNNT1 SPON1 SORL1 SCGB2A1 WT1 SIRT3 LAPTM4B FOLR1 SELENBP1 PRPF4 MMP10 CCNB1 ARMCX2
PLK1 KLK8 MUC16 BICC1 DLGAP5 BHLHE41 DIPK1A OSBPL3 PLA2G4A TBX2 ZNF395 PFKM GRB7 ID1 LPAR6 CASP10 IL1R1 TNFSF10 CLCA2 VAMP8 MELK NDNF TADA2A CDH6 RAI14
SLC3A1 FKBP9 TFRC UCP2 ALOX5 MSLN DAXX CD40 CLNS1A WFDC2 ID4 RRM2 HOXD1 SCGB1D2 FGFR2 HCRT ADD3 CENPF BCAT2 CAMSAP2 SHCBP1 CSGALNACT1 FTO RADX RUNX3
RACGAP1 PTPN3 FAM13A PCLO SLC16A5 CNPY3 APOBEC3B MRTFB XK HSPA2 CFH NR4A2 LY6E SLC25A13 IFIT1 TOB1 P3H2 SOWAHC FCGR2B NUP85 MARCKS BPGM CDC42EP4 MKI67 SUMO3
CASP1 ABCC4 NELL2 CYP4B1 HGF ACP5 IFITM1 CPOX KIF11 PTPN4 ASPM ZNF331 SERINC5 CBX3 EVI2A MSH2 RTN2 JUP CCNB2 TFPI2 NEK2 RAD54B RBBP8 PHTF2 PRKCI
BGN AFF1 SELENOP MEST ITM2C ASRGL1 CDKN1B APOBEC3G SEMA3C SLC25A14 MET SMARCA1 CEP68 MYOF ST6GAL1 AMMECR1 FHOD3 ACSM3 RCBTB2 TACSTD2 DPYD CDCA4 CETN2 IL10RB RBM47
CKAP2 PON2 C2CD2 MX1 TMEM168 JAG1 FBXO21 SUSD4 MRE11 CEMIP DOCK4 CARMIL1 SDC1 DSC2 RTP4 HILPDA ALDH5A1 SHROOM2 CD44 DCAF10 FECH FXYD2 ANXA4 MZB1 RRM1
IFI44 TP63 CFB ACVR1B CAV2 RERE POT1 NPAS2 RIPK4 CEP15 HSD17B8 TMPO HELLS SEPTIN10 MARCHF8 DENND1B NNMT EIF2AK2 TFAP2C UBAP2 CENPE MSMB CPA3 MOB1A FBXO9
SUOX SHLD2 LITAF INAVA CRLF3 CIRBP PDGFC FAM86B1 CHKB GLO1 NETO2 XPO1 HGSNAT CISH MAD2L1 CPNE1 TAPBP NUP37 ID3 CCNA2 EGLN3 XIC MNS1 ERI2 SH3YL1
PNOC SYNE2 FASN AEBP1 SRR LYPD1 CRYM WDR91 APOL1 MDFIC CCR2 CBX5 NUP107 SLC34A2 STXBP1 TMEM131 ZC2HC1A HMGN3 JPT1 CTSK PPP1CB THBD SEL1L CHMP6 STOML2
